BRD-K42918627_GSK-2126458_BT20_24_h_3.33_um
Homo sapiens, Harmonizome dataset LINCS L1000 CMAP Signatures of Differentially Expressed Genes for Small Molecules

Set type: small molecule perturbation
Association: gene-small molecule associations by differential expression of gene following small molecule perturbation
Measurement: gene expression by L1000 assay

Increased expression (88):
- 1060P11.3
- ABHD4 (abhydrolase domain containing 4, N-acyl phospholipase B)
- ARHGEF12 (Rho guanine nucleotide exchange factor 12)
- ASPN (asporin)
- AZGP1 (alpha-2-glycoprotein 1, zinc-binding)
- BACE2 (beta-secretase 2)
- BCL2A1 (BCL2 related protein A1)
- BHLHE41 (basic helix-loop-helix family member e41)
- BIK (BCL2 interacting killer)
- CCDC28A (coiled-coil domain containing 28A)
- CCL20 (C-C motif chemokine ligand 20)
- CCN2 (cellular communication network factor 2)
- CFB (complement factor B)
- CHN1 (chimerin 1)
- CHN2 (chimerin 2)
- COL11A1 (collagen type XI alpha 1 chain)
- CPD (carboxypeptidase D)
- CTSB (cathepsin B)
- DEPP1 (DEPP autophagy regulator 1)
- ERBB3 (erb-b2 receptor tyrosine kinase 3)
- ERBB4 (erb-b2 receptor tyrosine kinase 4)
- F13A1 (coagulation factor XIII A chain)
- FOLR1 (folate receptor alpha)
- FOXO4 (forkhead box O4)
- GABARAPL1 (GABA type A receptor associated protein like 1)
- GBP2 (guanylate binding protein 2)
- GLUL (glutamate-ammonia ligase)
- GPM6B (glycoprotein M6B)
- GPNMB (glycoprotein nmb)
- GPR137B (G protein-coupled receptor 137B)
- H1-0 (H1.0 linker histone)
- H2AC6 (H2A clustered histone 6)
- HBP1 (HMG-box transcription factor 1)
- HCLS1 (hematopoietic cell-specific Lyn substrate 1)
- HSD17B11 (hydroxysteroid 17-beta dehydrogenase 11)
- IFI16 (interferon gamma inducible protein 16)
- INSR (insulin receptor)
- ITGBL1 (integrin subunit beta like 1)
- KDM3A (lysine demethylase 3A)
- KLHDC2 (kelch domain containing 2)
- KLHL24 (kelch like family member 24)
- LGALS3 (galectin 3)
- MAN2A1 (mannosidase alpha class 2A member 1)
- MAP1LC3B (microtubule associated protein 1 light chain 3 beta)
- MT1F (metallothionein 1F)
- MT1G (metallothionein 1G)
- MT1H (metallothionein 1H)
- MT1X (metallothionein 1X)
- MTMR11 (myotubularin related protein 11)
- MXI1 (MAX interactor 1, dimerization protein)
- MXRA7 (matrix remodeling associated 7)
- MYO6 (myosin VI)
- NBR1 (NBR1 autophagy cargo receptor)
- NDRG1 (N-myc downstream regulated 1)
- NOS3 (nitric oxide synthase 3)
- NSG1 (neuronal vesicle trafficking associated 1)
- PGGHG (protein-glucosylgalactosylhydroxylysine glucosidase)
- PIK3IP1 (phosphoinositide-3-kinase interacting protein 1)
- PILRB (paired immunoglobin like type 2 receptor beta)
- PLAAT4 (phospholipase A and acyltransferase 4)
- PLCB1 (phospholipase C beta 1)
- POSTN (periostin)
- PTN (pleiotrophin)
- RB1CC1 (RB1 inducible coiled-coil 1)
- RELN (reelin)
- RETREG3 (reticulophagy regulator family member 3)
- RPS4Y1 (ribosomal protein S4 Y-linked 1)
- RSRP1 (arginine and serine rich protein 1)
- SELENOP (selenoprotein P)
- SERPINF1 (serpin family F member 1)
- SGK1 (serum/glucocorticoid regulated kinase 1)
- SLC35E2B (solute carrier family 35 member E2B)
- SORL1 (sortilin related receptor 1)
- SOX4 (SRY-box transcription factor 4)
- SSPN (sarcospan)
- STAT6 (signal transducer and activator of transcription 6)
- SYNE3 (spectrin repeat containing nuclear envelope family member 3)
- THEMIS2 (thymocyte selection associated family member 2)
- TMT1A (thiol methyltransferase 1A)
- TPP1 (tripeptidyl peptidase 1)
- TRAK2 (trafficking kinesin protein 2)
- TSC22D3 (TSC22 domain family member 3)
- TXNIP (thioredoxin interacting protein)
- TYROBP (transmembrane immune signaling adaptor TYROBP)
- UBE2B (ubiquitin conjugating enzyme E2 B)
- WDTC1 (WD and tetratricopeptide repeats 1)
- WIPI1 (WD repeat domain, phosphoinositide interacting 1)
- YPEL5 (yippee like 5)

Decreased expression (71):
AK4, AKR1B10, ANXA3, ATG3, ATP1B1, AXL, BIN1, BMP7, BNIP3, CAV2, CAVIN1, CCND1, CD24, CDC20, CDC25A, CDC42, CDK4, COTL1, CSE1L, CSRP1, DLC1, EEF1A2, ENO1, FASN, FLNA,
FOSL1, GINS2, GPI, H2AX, HHEX, HSPD1, HSPH1, IGFBP5, IMPA2, JAG1, JPT1, KAZN, LAPTM4B, LRRC59, MCM2, ME1, MYBL1, MYBL2, MYOF, NME1, NOLC1, NPR3, NR2F6, PCNA, PGAM1,
PKM, PNP, PPA1, PPARG, PRDX2, RANBP1, S100A2, SDF2L1, SEH1L, SKP2, SLPI, SRM, STAT1, STRA13, TLCD3A, TPM1, TUBB, TUBB4B, TYMS, XIST, YWHAE
